# CPC002 HA1E 24H-arvanil-10.0

Organism: Homo sapiens
Source: Enrichr library LINCS L1000 Chem Pert
Set type: genes differentially expressed after treatment with a drug or compound
Resource: https://clue.io/

Up-regulated or higher (96):
ADCYAP1, AGO2, ALDOB, AMIGO2, AMT, AMZ2, ANK2, ANKRD12, AOX1, ATP11B, ATP2B2, B3GALT1, BCL7B, BNC2, BRD3OS, C6orf62, CALY, CAPRIN1, CASKIN2, CCDC144A, CCL5, CCR3, CD163, CD209, CD81,
CDC14B, CDHR1, CDK17, CEP97, CHMP4A, CLN3, CLOCK, CNOT4, CTNNAL1, CXCR5, CYP3A43, DBH, DICER1, DMP1, EFNB2, ELOVL6, ENPP1, EP300, ERLIN1, FBXO9, GAPDH, GUF1, GYS1, HAVCR1, HSPH1,
IGHM, INAVA, INF2, ING1, INO80B, IPPK, KDM4B, KLHL26, KLHL27, LOXL1, LSM14A, MAPRE3, MELK, NCK1, NPM1, NR0B1, NR0B2, NREP, NRG1, NTRK2, OSBPL7, PAH, PLA2G2E, PLPBP, PLS1,
PMAIP1, POLR3G, PTMA, RASGRF1, RBKS, RNMT, RPA2, SCCPDH, SGF29, SMC1A, SYNGR3, TAPBPL, TBC1D1, TFDP1, TG, TGFB2, TMEM258, WASHC3, YME1L1, ZNF443, ZNF512B

Down-regulated or lower (89):
ABCC6, ACOX1, ADCY2, ADRA2B, AGAP2, ALDH18A1, ALDOA, ALG6, AP1S1, AP1S2, APOA1, APOC4, ARHGAP32, ARHGAP33, ARHGDIA, ARID5B, ARL4D, ASGR2, ATP6V0E1, ATP8B2, B4GALT7, BABAM2, BAHD1, BCAM, BCL2A1,
BCLAF1, BEX4, CADM4, CCNH, CD40, CDH2, CDH4, CDK10, CEP57, CEP72, CLEC1B, CLEC7A, CLPX, COPE, COPZ2, CPA2, CREBBP, CYP1A1, DHRS2, DNAJC22, DPT, DPYD, DSG2, EIF5A, ELSPBP1,
EPB41L1, FAIM, FGA, FNDC4, GAB2, GGA1, H2BC5, HBB, IDH1, IDH2, IDH3B, IFT122, IL1R1, JMJD7, KIAA0509, MAPKAPK2, NAV2, NIBAN1, NMT1, NOTCH1, NPR2, ODAD2, PKLR, PUM2, RADX,
SIKE1, SOX11, SPAG7, SSTR3, STAMBP, TIPARP, TMED10, TOP2A, XBP1, YWHAH-AS1, ZNF821, ZNF83, ZNF862, ZNF91
